Organism: Homo sapiens
Source: Harmonizome dataset Tahoe Therapeutics Tahoe 100M Perturbation Atlas
Set type: drug perturbation
Association: gene-drug perturbation associations by differential expression of gene following drug perturbation
Measurement: gene expression by RNA-seq

Increased expression (100):
SET, ZNF292, HSP90AB1, SREK1, HNRNPU, RBM25, EEF2, WAC, SETD5, NUP58, GOLGA4, UACA, ANKRD12, RNF145, FMNL2, P4HA1, PNISR, ZNF148, GIGYF2, SEPTIN2, CDCP1, CHD1, RPS17, TRA2A, RPL35,
CCNL1, TAF1D, PALM2AKAP2, MRE11, CEP250, DGKD, MSN, ATP13A3, NPM1, MBNL1, TXNIP, CASC3, NKTR, ZNF638, CCDC88A, PUM2, GGNBP2, ARRDC3, PTK2, TPM3, BCKDHB, NAP1L1, CNOT4, SEC23A, UBE2K,
NUFIP2, CSNK1G1, ITCH, TFG, PIKFYVE, DST, BAZ2A, SLC2A3, TENT2, BRD2, RPL26, RAD23B, PICALM, RBM5, TOP2B, RAP1B, DDX56, SDC4, UBE2B, CEP192, ELP2, CNBP, HIPK1, GPBP1, RTN4,
RAB6A, YME1L1, RPL37, RPS20, TPX2, RNMT, CNTRL, TANC2, UBA6, EIF4B, SPAG5, XRCC5, LDHB, EXOC5, TRPC4AP, MATR3, DNAJC5, SFXN1, PRPF8, RBM27, BAZ1B, EIF1, HNRNPA3, H1-4, ARPP19

Decreased expression (100):
- TMSB10 (thymosin beta 10)
- MT2A (metallothionein 2A)
- HMGA2 (high mobility group AT-hook 2)
- ZC3HAV1 (zinc finger CCCH-type containing, antiviral 1)
- LOC112694756 (uncharaterized LOC112694756)
- EGR1 (early growth response 1)
- IER3 (immediate early response 3)
- KCNMA1 (potassium calcium-activated channel subfamily M alpha 1)
- BBX (BBX high mobility group box domain containing)
- VCL (vinculin)
- FNDC3B (fibronectin type III domain containing 3B)
- TPT1 (tumor protein, translationally-controlled 1)
- LDHA (lactate dehydrogenase A)
- IGF2 (insulin like growth factor 2)
- NCOR1 (nuclear receptor corepressor 1)
- SLC4A7 (solute carrier family 4 member 7)
- DEK (DEK proto-oncogene)
- POTEF (POTE ankyrin domain family member F)
- DPYD (dihydropyrimidine dehydrogenase)
- INTS6 (integrator complex subunit 6)
- AKT3 (AKT serine/threonine kinase 3)
- ZFAND3 (zinc finger AN1-type containing 3)
- ANXA2 (annexin A2)
- POLR2A (RNA polymerase II subunit A)
- NUCKS1 (nuclear casein kinase and cyclin dependent kinase substrate 1)
- OASL (2'-5'-oligoadenylate synthetase like)
- HSPA5 (heat shock protein family A (Hsp70) member 5)
- HDAC9 (histone deacetylase 9)
- LGALS1 (galectin 1)
- SRGAP1 (SLIT-ROBO Rho GTPase activating protein 1)
- ARHGAP26 (Rho GTPase activating protein 26)
- IFIT2 (interferon induced protein with tetratricopeptide repeats 2)
- SEMA3A (semaphorin 3A)
- CD55 (CD55 molecule (Cromer blood group))
- RSF1 (remodeling and spacing factor 1)
- MAPKAP1 (MAPK associated protein 1)
- NEDD4L (NEDD4 like E3 ubiquitin protein ligase)
- EPAS1 (endothelial PAS domain protein 1)
- FTL (ferritin light chain)
- RERE (arginine-glutamic acid dipeptide repeats)
- HNRNPC (heterogeneous nuclear ribonucleoprotein C)
- JMJD1C (jumonji domain containing 1C)
- RBPJ (recombination signal binding protein for immunoglobulin kappa J region)
- CD44 (CD44 molecule (IN blood group))
- MT1X (metallothionein 1X)
- BIRC3 (baculoviral IAP repeat containing 3)
- SUN1 (Sad1 and UNC84 domain containing 1)
- GPC6 (glypican 6)
- COMMD10 (COMM domain containing 10)
- GULP1 (GULP PTB domain containing engulfment adaptor 1)
- TAX1BP1 (Tax1 binding protein 1)
- CCDC91 (coiled-coil domain containing 91)
- ARF1 (ARF GTPase 1)
- AFF4 (ALF transcription elongation factor 4)
- TM4SF1 (transmembrane 4 L six family member 1)
- PRG2 (proteoglycan 2, pro eosinophil major basic protein)
- FBXL17 (F-box and leucine rich repeat protein 17)
- GNAQ (G protein subunit alpha q)
- RPL8 (ribosomal protein L8)
- PFN1 (profilin 1)
- C6orf62 (chromosome 6 open reading frame 62)
- CDK13 (cyclin dependent kinase 13)
- YWHAB (tyrosine 3-monooxygenase/tryptophan 5-monooxygenase activation protein beta)
- SUPT3H (SPT3 homolog, SAGA and STAGA complex component)
- CLIC1 (CLIC family member 1)
- ATF7IP (activating transcription factor 7 interacting protein)
- RPL38 (ribosomal protein L38)
- MARCKS (myristoylated alanine rich protein kinase C substrate)
- GPATCH2L (G-patch domain containing 2 like)
- DDX10 (DEAD-box helicase 10)
- BMERB1 (bMERB domain containing 1)
- USP34 (ubiquitin specific peptidase 34)
- DOCK5 (dedicator of cytokinesis 5)
- EPC2 (enhancer of polycomb 2)
- NSMCE2 (NSE2 SUMO ligase component of SMC5/6 complex)
- SETX (senataxin)
- ERC2 (ELKS/RAB6-interacting/CAST family member 2)
- DTNA (dystrobrevin alpha)
- ARL8B (ARF like GTPase 8B)
- AHNAK (AHNAK nucleoprotein)
- TBCA (tubulin folding cofactor A)
- NR1D2 (nuclear receptor subfamily 1 group D member 2)
- PPP1R10 (protein phosphatase 1 regulatory subunit 10)
- VIM (vimentin)
- RPS11 (ribosomal protein S11)
- CELF1 (CUGBP Elav-like family member 1)
- PHLDB2 (pleckstrin homology like domain family B member 2)
- CANX (calnexin)
- NPC1 (NPC intracellular cholesterol transporter 1)
- RPS24 (ribosomal protein S24)
- CKS2 (CDC28 protein kinase regulatory subunit 2)
- RABGEF1 (RAB guanine nucleotide exchange factor 1)
- RPS19 (ribosomal protein S19)
- SPOCK1 (SPARC (osteonectin), cwcv and kazal like domains proteoglycan 1)
- IMMP2L (inner mitochondrial membrane peptidase subunit 2)
- ZC3H12B (zinc finger CCCH-type containing 12B)
- ARF4 (ARF GTPase 4)
- PURA (purine rich element binding protein A)
- H1-0 (H1.0 linker histone)
- TNFAIP3 (TNF alpha induced protein 3)

Gene list: Topotecan (hydrochloride)_SW 1271
Topotecan (hydrochloride) perturbation in SW 1271 cell line (Tahoe Therapeutics)
